AA-62-XS38_10uM
Homo sapiens, Harmonizome dataset NIBR DRUG-seq U2OS MoA Box Gene Expression Profiles

Dose=10uM, Thioridazine, Dopamine D2 Antagonists targeting DRD2 (Novartis, 5452)

Link: https://pubchem.ncbi.nlm.nih.gov/compound/5452
Set type: drug perturbation
Association: gene-drug perturbation associations by differential expression of gene following drug perturbation
Measurement: gene expression by RNA-seq

Increased expression (102):
KISS1, ATP6V0B, NPC2, TIMP1, RPL31, CD63, MT2A, RPL18A, NNMT, CTSB, RPS5, RPL28, SQSTM1, LAMTOR4, ITGB5, TGM2, MS4A15, SERF2, FKBP1A, GRN, RPL13A, RPLP1, ARPC1B, GABARAP, GPX4,
RPL18, DHCR7, RPL37, HDAC5, C12orf57, EEF1D, HRNR, GRINA, RPS11, RHOC, C19orf33, ITM2C, RPS9, MRPL13, FAU, RPL38, SCG5, GET3, ID3, TMSB10, RNASEK, RPS15, ZNHIT1, NOP53, PFDN5,
SELENOM, UBA52, GLRX, CST3, PMEPA1, MZT2A, ZNF114, RPL36, IL18, WDR45, RPL19, GUK1, OTOA, RPL37A, RPLP2, RPS18, SCD, RPL35, CHPF, OCIAD2, RPS3, LRP10, MFGE8, MYL2, MVD,
GPNMB, VGLL4, PPIB, RPL15, HMGA1, RPS28, TPST1, WDR54, CIB1, FBXL15, KRT18, SSR4, NUDT22, FKBP2, NUPR1, RPS16, UBC, RPL27A, FXYD5, RFNG, RBP5, CATSPER1, FDFT1, FDPS, RPS17,
ARRDC1, PER1

Decreased expression (53):
TPM1, JPT1, SNAPC1, MTHFD2, S100A10, NOLC1, CRABP2, SLC25A21, COTL1, TAGLN, CPA4, RRM2, HNRNPA2B1, HDGF, RAN, PDLIM1, DNAJC5, TUBB, TFDP1, HNRNPAB, TMSB4X, TUBA1B, EDN2, PTMA, COL1A1,
CSE1L, HNRNPD, TGFB2, TUBB4B, TUBB2A, MARCKSL1, ACKR3, CDC42EP3, DHRS2, MARK3, NDUFAF8, PFDN4, AJUBA, ANXA2, SNX24, L1CAM, SSRP1, ADGRG1, SDC1, TIA1, PBX3, DYNLL2, EEF1A2, KIF5B, MAPK6,
ABCD3, MED10, GLIPR2
